Organism: Homo sapiens
Source: Enrichr library LINCS L1000 Chem Pert
Set type: genes differentially expressed after treatment with a drug or compound
Resource: https://clue.io/

Up-regulated or higher (35):
- C11orf71 (chromosome 11 open reading frame 71)
- CDH4 (cadherin 4)
- TATDN2 (TatD DNase domain containing 2)
- FOXC2 (forkhead box C2)
- CCDC59 (coiled-coil domain containing 59)
- DICER1 (dicer 1, ribonuclease III)
- ZNF586 (zinc finger protein 586)
- PRCP (prolylcarboxypeptidase)
- PTK2B (protein tyrosine kinase 2 beta)
- ESR1 (estrogen receptor 1)
- HSPH1 (heat shock protein family H (Hsp110) member 1)
- CD44 (CD44 molecule (IN blood group))
- HNF4G (hepatocyte nuclear factor 4 gamma)
- HSP90B1 (heat shock protein 90 beta family member 1)
- ABCE1 (ATP binding cassette subfamily E member 1)
- VGLL4 (vestigial like family member 4)
- ARHGAP33 (Rho GTPase activating protein 33)
- HCG4B (HLA complex group 4B)
- LYRM1 (LYR motif containing 1)
- ERLIN1 (ER lipid raft associated 1)
- CHD8 (chromodomain helicase DNA binding protein 8)
- NOX4 (NADPH oxidase 4)
- APOOL (apolipoprotein O like)
- ULK2 (unc-51 like autophagy activating kinase 2)
- MRPL24 (mitochondrial ribosomal protein L24)
- CHD5 (chromodomain helicase DNA binding protein 5)
- PCLAF (PCNA clamp associated factor)
- ALDOB (aldolase, fructose-bisphosphate B)
- GNAT1 (G protein subunit alpha transducin 1)
- MELK (maternal embryonic leucine zipper kinase)
- DLGAP2 (DLG associated protein 2)
- NR0B2 (nuclear receptor subfamily 0 group B member 2)
- NR3C1 (nuclear receptor subfamily 3 group C member 1)
- IGHM (immunoglobulin heavy constant mu)
- CD93 (CD93 molecule)

Down-regulated or lower (40):
AQP1, ATP6V1C1, AXL, CALM1, CD8B, CHCHD7, DHTKD1, DNAJB12, DOP1A, DPY19L2P2, EDA2R, EEF1E1, FAM120A, FANCI, FRMPD1, GIT2, HBS1L, HCK, HFE, HNRNPH2, KCNQ2, NPEPL1, NRF1, NUP93, PHKB,
PKLR, PSMA7, PTPRC, REEP4, RPA1, RREB1, SCRN1, SKIC2, SYNE2, TMEM230, VCAN, ZBTB3, ZNF821, ZNF83, ZNF862

Gene set: CPC013 HCC515 6H-BRD-K80346834-10.0
